Gene list: Rap1a KO mouse GSE46209 sample 1443
Species: Mus musculus
Database: Enrichr library Gene Perturbations from GEO
Study: GSE46209
Set type: genes differentially expressed after knockdown, knockout, mutation or overexpression of the named gene
Resource: http://www.ncbi.nlm.nih.gov/geo/

Up-regulated or higher (322):
1200016E24RIK, 2210016H18Rik, 2310022B05Rik, 2310034G01Rik, 3110027N22Rik, 5031426D15Rik, 5730409E04Rik, 5830411K21RIK, 6030451C04Rik, 6720422M22Rik, 8030425K09Rik, 8030447M02Rik, 9330161A08RIK, 9530067D14Rik, 9530086O07Rik, A030001D16Rik, A330001L22Rik, AA408213, Abcb1a, Actg2, Adamts15, Adamts2, Adamts3, Adamts5, Adgrd1,
Adgrg2, Aff3, Agt, Ahsp, AI429363, Akr1c12, Akr1c13, Akr1c14, Akr1cl, Aldh1a1, Aldh1a2, Anxa8, Apcdd1, Aqp5, Ar, Arhgap20, Arhgap29, Asic2, Bnc1, Atp7a, Atp8b1, B230311B06Rik, B3galt2, Bace2, BC034902, Bcl2,
Bcl2l10, Bicc1, Bicd1, Bmal1, Bnc2, Bpifc, Btg1, C1galt1, C1qtnf3, C1rb, C4b, C79468, Caap1, Calhm5, Casp12, Casp4, Casp8ap2, Cavin3, Ccdc80, Ccdc85a, Ccl8, Cdh11, Cdk1, Cdkn2b, Cdr2,
Cfh, Chrdl1, Cirbp, Cish, Cks1b, Cldn5, Clock, Clu, Cmtm6, Cnn1, Cnr1, Col5a1, Col8a2, Colec12, Coxfa4l3, Cracdl, Csgalnact2, Cxcl16, Cybrd1, Cyp2e1, Cyp2f2, Cyp2s1, Cyp7b1, D330040H18Rik, D630039A03Rik,
Dapk1, Dcn, Dctd, Dkk2, Dmkn, Dram1, Dse, Dtx4, Dusp4, E130014H10Rik, Efemp1, Egfl6, Lbp, Emb, Emx2, Fam110c, Fbxw17, Ffar2, Fgf1, Flacc1, Flna, Flnc, Flrt1, Fosl2, Fras1,
Frzb, Fubp3, Gadd45g, Gas6, Gjb5, Glb1l2, Glis3, GM19420, Gm19531, Gm6756, Gm8096, Gpat3, Gpm6a, Gpt2, Greb1, Grhl1, Gria3, Gsta3, Gulp1, H3c15, H4c1, Hectd2os, Heph, Higd1c, Homez,
Hoxa10, Hoxa9, Hoxc10, Hoxc8, Hoxc9, Hoxd10, Hoxd8, Hoxd9, Hspa2, Htra4, Idh1, Ifi205, Igf1it, Igfbp6, Igkv6-23, Igkv8-30, Il17ra, Il18, Il31ra, Ildr2, Irag1, Itgb8, Itih4, Jchain, Jdp2,
Jpt2, Kcne4, Kcnj14, Klhl2, Krt18, Krt19, Krt7, Krt8, Lep, Lgals3, Lnx2, Lpar4, Lratd1, Lratd2, Lrrn4, Lrg1, Lrrc58, Mal2, Mapk6, Mc2r, Mcam, Mcm4, Mki67, Msln, Mt2,
Muc16, Mup10, Mylk, Nabp1, Ncapg2, Net1, Nfil3, Nherf1, Nnat, Npas2, Nrn1, Ogn, Oxtr, Pak3, Pard6b, Pcdh7, Pcdhb20, Pcdhb7, Pcdhb9, Pcp4, Pcsk5, Pde5a, Pdlim4, Pdpn, Perp,
Pgr, Phgdh, Phkg1, Phlda1, Pik3r1, Pik3r3, Pla2g4a, Plod2, Plppr3, Plscr2, Pm20d2, Pnpla3, Ppbp, Prr13, Prr16, Prss23, Prtn3, Psat1, Pth1r, Rasa3, Rasl11a, Rasl11b, Rbms3, Rerg, Rhbdl1,
Rhou, Rnd3, Rnf125, Ror2, Rrad, Rras2, Rspo1, Rtn4rl2, S100a16, Sbsn, Scn7a, Serpina3c, Serpina3g, Serpinb1a, Serpinb6b, Serpinb9, Shcbp1, Slc16a12, Slc16a6, Slc1a3, Slc22a4, Slc2a13, Slc39a8, Slc5a3, Slc7a5,
Slc7a8, Slit2, Slpi, Snapc1, Sncg, Socs2, Socs3, Spns2, Spon1, Stk26, Sucnr1, Sybu, Tagln, Tenm4, Tent5a, Tfpi, Tgm2, Thbs1, Thbs2, Timp1, Tm4sf5, Tmem255a, Tnfrsf12a, Trabd2b, Trim68,
Trpc3, Trps1, Trub2, Ttpa, Tuba3b, Tubb2a, Tubb2b, Upk1b, Upk3b, Vgll3, Vnn1, Vstm2a, Wasf1, Wfdc21, Wnt4, Wt1, Zbtb16, Zbtb18, Zfp180, Zfp503, Zfp809

Down-regulated or lower (278):
P2rx5, Adcy3, Adss1, Slc2a5, Gdf10, Mfng, 9130214F15Rik, Otop1, Ndufa6, Cpt1b, Plbd1, Egr1, Grk3, Coq6, Grpel1, Pfkm, Agtr1a, Myl2, Sirt3, Cdkn1c, Rarb, Tef, Prg4, H2-Q10, Fbp1,
Pim1, 2310067P03Rik, Ampd2, Ppargc1b, Chn1, Slc27a2, Tcap, Retreg1, Sorcs2, Clic5, Hpd, C78692, Cidea, Agpat2, Dgat2, Fcna, Lama2, Slc25a20, Optn, Eno1b, Elovl3, AI606473, Nrg4, Ehhadh, Casq1,
Srl, Rgs7, Usp18, 6330418B08Rik, Tnni1, Immt, Cd209d, Gpd2, Sh3kbp1, Coq8a, Idh3a, Ckmt2, Rnf152, Rasl12, Pygm, St3gal5, Parm1, Ldhb, Cds1, Ciao2b, P2rx1, Ankrd9, Elovl6, Gkn3, Pkm,
Tspan18, Acot13, Odad4, Rmnd1, Pcolce2, Hic1, Pla2g2d, Hspa1a, Dbp, Kcnk3, Nr1d2, Id2, Tmem79, Ndufs1, Myh2, Cd209f, Myo5c, Syt12, Hsd11b1, Pgam2, Mylk4, Igfbp3, Afg1l, Cox7a1, Por,
Cpa3, Fabp3, Il15ra, Vldlr, Khdrbs3, Hlf, Ucp1, Ccl24, Krtdap, Carhsp1, Atp2a1, Apod, Cnst, Stap2, Oplah, Ahcyl1, Kcnj8, Chchd10, Eci1, A330068G13Rik, Acadvl, Cox8b, Tmem37, Ddt, Tuba8,
Cideb, Mb, Gpd1, Itpka, Lhx8, Actn3, Krt79, Gm9899, Hopx, Cybb, Tars3, Pdhx, Actn2, Mylpf, Suclg1, Ca8, Rpl39l, Ccl11, Pank1, Hpcal4, Myh1, Gmpr, Icam2, Pnldc1, Gprc5b,
Cma1, Pcsk4, Slc60a2-ps1, Cyp3a11, Cd79b, Serpina1b, Slc25a33, Mtfp1, Dlat, Pald1, Inmt, Adtrp, Tcim, Acot2, Shox2, Efhd1, Apoo, Dipk1b, Ttr, Sfrp4, Fmc1, Mfsd2a, Myh7, Plin5, Ca2,
Cpn2, Pdp2, Mpzl2, Hk2, Per3, Cyc1, Rap1gap, Zic1, Ffar4, Tnnc2, Pm20d1, Slc6a6, Mrps35, Gpx8, Tfr2, Ednrb, Ampd1, Chkb, Clstn3, Cytl1, Uqcrc1, Myom3, Acot11, Zfhx4, Id1,
Ppp1r3b, Slc2a4, Poln, Rnase2a, Ppargc1a, Gk, Rassf6, Acsf3, Pltp, Etfdh, 9230104K21Rik, Dagla, AI317395, Myot, Pkn1, 2010003K11Rik, Cox6a2, Pgap4, Eno3, S100b, Acsl5, Tnnc1, Plet1os, Col27a1, Folr2,
Pla2g7, Sh2b2, Akap19, Slc25a35, Apoc1, Mafb, Ntrk3, Slc4a4, Lipf, Ebf2, Mcrip2, Ciart, Mmp2, Ceacam1, Slc25a51, Hadhb, Acta1, Hadha, Ca14, Tnni2, Ppara, Usp2, Ccl21a, Tnnt3, Apobec2,
Apoa2, Esrrg, Bcl6, Aspg, Dio2, Kdg4, Irx5, Myl1, 4633401B06Rik, Pvalb, Tmem45b, Letmd1, Myh4, Tslp, Ackr3, Vat1l, Ucp3, Ms4a1, Idh3g, Ltbp2, Fst, Slc5a6, Timp3, Mcpt4, Macrod1,
Adamtsl3, Acaa2, Rcl1
